GPER knockdown 96h HCC515
Homo sapiens, Enrichr library L1000 Kinase and GPCR Perturbations

Set type: genes differentially expressed after knockdown, knockout, mutation or overexpression of the named gene
Resource: https://clue.io/

Up-regulated or higher (300):
JPH3 PRKN NOS2 SFRP5 PPP2R5A ANK1 SLC5A12 TLX1 RPS6 INO80B GLRX ADAMTS20 ARSD GLP1R NR2E3 CINP OR1F2P GRIK5 PHF24 MOK MEN1 CCAR2 MTMR8 AMELY IL23A
CT55 TBKBP1 ADRA1A HOXC6 TACR1 OSBPL7 ECM2 GJB5 PRODH2 PSME1 OPRD1 FUT6 ACADVL KHDRBS2 LOC79999 ADGRV1 IDUA CACNA1E SSX7 SPAG11A TTC22 CCL25 KIF24 WNT8B ADGRB1
PCNX2 KCNH6 FRS3 C3orf36 LMAN2 CYSLTR1 RPS10 SLC33A1 LPAL2 MRPS14 NFKBIL1 TNR SIX5 CRYGC CTSD ROS1 CSTA NPHP1 GPR135 IL3 TLX2 AARSD1 CFAP410 SCAPER ZPR1P1
CAPN10 C10orf95 SIRT5 MIA3 SPN DNAH3 FARSA SSTR5 DBNDD1 TUB NOP14-AS1 CNBP EEF1G GIPR RNF2 EML3 EFNA2 LDLR ZMYM5 LINC00328 BIN3-IT1 KRT36 ZNF140 DHRS12 SNCG
SLC49A3 KCNC2 RARS2 PCDHA10 TTPA ERC2-IT1 OPRM1 NRIP2 ADRB2 FGF3 FLJ11292 COL4A1 LOC57399 KCNA2 ESPN IBA57 RPL26L1 LMX1B RPS3 HCFC1R1 DEDD PROP1 RGS12 DRG1 ADGRF1
NYX TAOK2 ADRA1D TSPAN32 NOS3 PPEF2 GNAT1 CDKL2 TRPV4 RASAL2 MTHFR GPR4 NBR2 RPS6KA6 TSR3 IQSEC3 INSIG1 ABO RPS13 CNGB3 COQ8B ESRRA DHRS7 HFE RPL30
TEX13A HTR3B P2RX3 EXOSC1 SH3BP2 NGDN CPLX2 TAAR5 LMF1 POPDC2 ZNF8 GRM1 MATK ELOA2 ATP2B3 PRKCG THRA SIRT4 GJA5 CACNA1C PRKACG FOXL1 SLC13A4 KLHL20 ABCD1
MAD2L1BP RAB40AL PRX LINC00474 LOC647070 PART1 PADI4 ADAMTS7 MIA2 FAM186A STXBP5L TPT1 HLA-DOA PRDM11 ADRB1 HSD3B1 TBC1D29P MAP2K5 IFNA1 TNNI3K LOC100294145 ZNF362 RNLS IGH LINC01587
VPS53 H1-1 KAT8 IGSF9B RPL10 CIRSR MAN2C1 ATP1B4 KRT8P12 PHC3 CHRNA2 SSX5 RTCA PLA2G3 BAGE ADCK2 GBX2 MAP2K7 ROBO4 RPLP2 DRD4 SCN7A LILRB3 SIGLEC8 IL17A
ANKRD53 ALDOAP2 LOC254896 GAGE1 PRKG2 GABRR1 RPS4X USP49 HTR4 EPO HOXD9 LARGE1 NECTIN1 FLJ13224 TTTY2 HCRTR2 MRNIP OR3A2 SORBS3 NAT8B UBR2 TCN2 AFDN KRT3 MYH13
VEZT NPAS1 MAPK4 OR1A1 FLJ21369 HBP1 MTMR7 SLC18A3 SOX14 NPPA TRPM8 HES2 CES1P1 TPSD1 PLEKHH3 ATP5F1C EPB41L4A ZNF280A MYLK PUS3 EMCN DNAJC28 DDR1-DT OTOF DOP1A
ZBTB7B BCAP31 SEMA3D ANAPC13 NMUR1 VENTXP1 RPL9 SCN10A SELL BAIAP2L2 LOC100507164 NKX6-1 SPTLC3 TUBA8 CABP2 OR3A1 RARB ADH7 ELAC1 CCDC144A SLC19A4P PDX1 ASIC4 EDA NEUROD6

Down-regulated or lower (300):
KDM4D, LYZL6, C2CD2L, TAF5, WDHD1, FOXM1, TTLL5, REST, DUSP22, GPR107, STAB2, NEIL3, LRRN2, ASAP3, TRAIP, UBAP2L, SMC5, IPO9, SENP5, ZCCHC4, POM121L2, H3-4, CD80, FKBP4, CENPT,
WRNIP1, CNTN2, ACSBG2, DNAJC16, CRTC3, TEC, WIPF1, LOC100130331, RNF8, KIF15, ZIC4, PICALM, NR1I2, CEP97, CDK13, UPF1, H2AX, RBM26, LDHC, TRAF6, USP22, E2F1, CLEC4M, EYA3, PLEKHA5,
U2AF2, MPP2, ARFGEF2, HSD17B3, STMN1, TGFBR1, SH3TC2, CHAT, GRM6, VPS33A, KRT32, RAB28, CDC25C, SYNGR4, OR7A17, YIF1B, KIR2DL1, FIRRM, SLC16A8, KCNJ14, CNR2, NCAPH2, LOC79015, AOC2, CDCA8,
GTSE1, ID2B, AP4E1, QSER1, RAD51D, FGF6, SMAD9, CCNF, TOP3A, EP300, PKD2L2, ACRV1, TIMELESS, ATXN7L1, EXOG, RORB, EZH2, ATP10B, SKP2, OSM, KRT84, PTBP1, DCLRE1B, KPLCE, STRADA,
XYLB, CLDN11, MYOD1, STK38, PKDREJ, TIMP1, DDX28, ZNF460, PCNA, INCENP, AQP6, ACTR8, GABRR2, SMG6, SMIM2, NRF1, FGF22, IRGQ, STIM1, ZNF197, TROAP, DRICH1, DGCR8, IFNA6, ZNF142,
CENPI, VRK3, ZC3H14, ATAD5, SUV39H2, ZNF536, CYP19A1, OR7E24, MAP7D3, MLLT10, EEF2KMT, SLC25A40, EPM2A, RAD54L2, PCDHB1, FAM204A, TBL1Y, CST8, MMACHC, GAST, NUP160, SETDB1, BRCA1, POLDIP3, BIRC5,
ODAD2, SLC27A5, FLJ20712, SETD2, ZFR2, CEP152, DPY19L1P1, AUNIP, NASP, GPR50, HAUS5, SYNGR3, NR2C2, HNRNPUL1, UBQLN3, PHF8, TRAF2, NPHP4, GOLGA2P5, ARHGAP1, TTI1, ZSWIM1, CRTC1, KHSRP, ZNF446,
TAAR3P, RECQL4, ODF1, KCNC3, NFKBIB, MTMR2, RPA1, NCR1, DYRK1A, ZNF76, RAD51, ADAM20, HAP1, NHERF4, RPL7, PUS7L, EFCAB6, FEZ2, CAMKK2, BUB1, H4C4, PCDHGA9, GPATCH3, HDAC2, MCMBP,
KIFC1, RMI1, SLC5A7, KLHL26, EED, NUS1P3, GNRH1, CCHCR1, MT4, QPCTL, KTN1, DCLRE1C, AURKA, RAD51B, POLR2A, PIDD1, ADAMTS13, CCDC177, FSTL4, EDRF1, YBX2, DAZAP1, INPP4A, WDR76, FAM106A,
HERC3, ARHGAP26, METTL2B, IRGC, TOP2A, NCAPH, AKAP3, MAPKAPK3, FRMD8, YY1, CHD4, CABYR, SIRT6, LIM2, LRCH1, LOC729164, FARP2, PRPF31, NSD3, ARIH2, SYPL1, SHB, OCLM, FAM120A, POLR1G,
NCKIPSD, PDE3A, IKZF2, FOXN1, HOXA10, MALT1, SMG9, OR5I1, ZNF174, ZNF280B, SHPK, ARHGAP11A, SPP2, BTG4, CFAP74, DPYSL4, CACTIN, PHLDB1, POLR1F, SCN5A, PGK2, PLK4, ZHX3, GPR137, SNAPC3,
NOS1, NDUFAF5, RNF121, DCAF17, SIRAL2, KRT38, ASIC2, PAK4, SLCO1A2, ADAM19, ZNF507, CCDC33, USP29, FOXE3, KCNQ3, PDS5A, TRAPPC6A, NEMP1, MMP26, MINK1, PTPN21, RBL1, TCF20, ATG13, PTPN6
